Organism: Homo sapiens
Source: Enrichr library RummaGEO DrugPerturbations 2025 (part 1 of 2)
Set type: genes differentially expressed after treatment with a drug or compound
Resource: https://rummageo.com/

Up-regulated or higher (1694):
A2M, ABCA2, ABCA5, ABCA7, ABCC4, ABCD4, ABHD11, ABHD2, ABRACL, ABTB2, ACAA2, ACCS, ACD, ACE, ACHE, ACOT12, ACOT8, ACOX2, ACP6, ACSF2, ACSL4, ACSL5, ACSS2, ACTR10, ACTR1B,
ACTR3, ACVR1, ACYP2, ADAM10, ADAM17, ADAM19, ADAM22, ADAMTS7, ADCY10, ADCY6, ADD3, ADGRF4, ADIRF, ADM2, ADORA2B, ADRA1B, AFAP1, AFF1, AFF3, AGO2, AGR2, AHCYL2, AHR, AIG1, AK7,
AKAP12, AKAP13, AKR1B1, AKT3, ALDH1A3, ALDH3B1, ALDH6A1, ALOX15, ALPG, ALPK1, ALPP, AMOTL1, AMPD3, ANKFY1, ANKLE2, ANKRD33B, ANKS1A, ANO10, ANO9, ANXA1, ANXA2, ANXA4, APBB1, APBB2, APH1B,
APOBEC3C, APOBEC3F, APOBEC3G, APOL1, APOL2, APOL3, APOL6, APP, APPBP2, AREG, AREL1, ARF3, ARF6, ARFGEF2, ARHGAP17, ARHGAP18, ARHGAP21, ARHGAP26, ARHGAP29, ARHGAP31, ARHGAP42, ARHGAP9, ARHGEF3, ARHGEF35, ARHGEF40,
ARHGEF5, ARHGEF6, ARHGEF9, ARID4A, ARID5A, ARL14, ARL15, ARL6IP5, ARLN, ARMCX3, ARMCX6, ARNT2, ARPC4-TTLL3, ARPIN-AP3S2, ARPP19, ARRB1, ARRDC2, ARRDC3, ARSI, ART5, ASAH1, ASB2, ASB7, ATF3, ATF4,
ATF7, ATG13, ATG14, ATG16L2, ATL1, ATP10D, ATP1A2, ATP2A3, ATP2B4, ATP6AP2, ATP6V0D1, ATP6V1C1, ATP6V1E1, ATP6V1G1, ATP7A, ATP8B1, ATP8B2, ATP9A, ATXN1, ATXN1L, AVIL, AVL9, AZIN2, B2M, B3GNT2,
B3GNT5, B4GALT1, B4GALT5, B4GALT6, BACH2, BAIAP3, BBS2, BBS4, BBS9, BBX, BCAM, BCL10, BCL11B, BCL2A1, BCL2L11, BCL6, BEX3, BHLHE40, BICD1, BICDL1, BIRC3, BIRC6, BLOC1S6, BLTP1, BMAL2,
BMERB1, BMF, BMP7, BPGM, BRCA1, BRINP2, BRIP1, BRK1, BTBD7, BTN2A1, BTN2A2, BTN3A1, BTN3A2, BTN3A3, BZW1, C1D, C1GALT1C1, C1orf52, C1RL, C2CD2, C3orf52, C4orf33, C6orf120, C6orf47, C6orf89,
CA12, CA13, CA5B, CAB39, CACNA2D1, CACNB3, CACNB4, CADM1, CALCOCO1, CALD1, CALHM3, CALM1, CAMK1D, CAMK2D, CAPN12, CAPRIN2, CARD6, CARMIL1, CARMIL3, CARS1, CASP1, CASP10, CASP4, CASP9, CBR3,
CCDC159, CCDC32, CCDC33, CCDC68, CCDC69, CCDC93, CCL5, CCN5, CCNDBP1, CCNG2, CCNL2, CCPG1, CD164, CD24, CD302, CD40, CD55, CD58, CD59, CD63, CD69, CD7, CD70, CD74, CD82,
CD83, CD9, CDC42BPB, CDC42BPG, CDC42EP5, CDC50A, CDCP1, CDH11, CDH15, CDH17, CDHR3, CDK18, CDK19, CDPF1, CDS2, CEACAM1, CEBPB, CENPQ, CENPVL3, CEP170B, CERCAM, CERS4, CES2, CFB, CFH,
CFLAR, CGNL1, CHAD, CHD6, CHDH, CHEK2, CHMP1B, CHMP2B, CHMP4B, CHMP4C, CHORDC1, CHPF, CHRNA1, CHST11, CHST15, CIB2, CITED4, CLASP1, CLCN3, CLDN1, CLDN10, CLDN4, CLDN7, CLIC1, CLIP2,
CLMP, CLSTN3, CLU, CMPK2, CMTM6, CMTR1, CNKSR1, CNKSR3, CNN1, CNTNAP3, CNTNAP3B, CNTNAP3C, COG5, COL16A1, COL21A1, COLEC11, COPZ2, CORO6, COXFA4L3, CP, CPQ, CRABP2, CREB3L1, CREB5, CREBRF,
CREM, CRHBP, CRIPT, CRISPLD2, CSAD, CSGALNACT1, CSRNP1, CST1, CST2, CST4, CSTB, CTAGE8, CTBS, CTDSP2, CTNNB1, CTNND1, CTSA, CTSB, CTSC, CTSH, CTSS, CTSV, CTTNBP2NL, CUL7, CUX2,
CX3CL1, CXADR, CXCL1, CXCL10, CXCL6, CXCL8, CYB5B, CYBRD1, CYFIP1, CYLD, CYP1B1, CYP26B1, CYP27A1, CYP2C19, CYP2R1, CYP2S1, CYP4F12, CYTH1, CYTH4, DAAM1, DAB2, DAPK2, DBNDD2, DCAF5, DCBLD2,
DCLK1, DCTN2, DCUN1D3, DDR1, DDX24, DDX5, DDX60, DDX60L, DENND11, DENND2B, DENND3, DENND4A, DEPP1, DGLUCY, DHRS3, DHRS7, DHTKD1, DHX34, DHX40, DHX58, DIO3, DIP2B, DISC1, DLST, DMKN,
DMXL1, DMXL2, DNAAF9, DNAH5, DNAJC1, DNAJC12, DNAJC18, DNAJC22, DNASE1, DNASE2, DNMBP, DNMT3A, DNPEP, DNTTIP1, DOCK10, DOCK4, DOK4, DOP1B, DPF3, DPY19L1, DPY19L4, DRAM1, DRD1, DSC3, DSCAM,
DSG2, DSPP, DST, DTX3L, DUSP10, DUSP11, DUSP16, DUSP3, DUSP5, DUSP8, DYNC1H1, DYNLT3, DYRK1B, E2F7, EBI3, EDEM1, EFHC1, EFNA1, EFNB3, EGR1, EID1, EIF2AK3, ELF3, ELL2, ELMOD1,
ELMOD3, ELOF1, EMC3, EML1, EML4, EML6, EMP1, EMP2, ENC1, ENPP1, ENTPD5, EP300, EPDR1, EPG5, EPHB6, EPM2AIP1, EPN2, EPS8, ERAP1, ERAP2, ERC1, EREG, ERLEC1, ERMP1, ERO1A,
ERP44, ERRFI1, ERV3-1, ESPNL, ETS2, ETV4, ETV6, EVA1C, EVC, EXD2, EXOC3L4, EXOC6B, EXTL2, EXTL3, EYA2, F13A1, F2R, F2RL1, F2RL2, F8, FAIM2, FAM111A, FAM114A1, FAM120C, FAM161A,
FAM171B, FAM237B, FAM32A, FAM3C, FAM81A, FANCD2, FANCI, FASN, FBLL1, FBXO32, FBXO33, FBXO41, FBXW7, FCHSD1, FDXR, FFAR4, FGD4, FGD6, FGF1, FHIP1A, FIG4, FILIP1L, FKBP15, FKBP7, FLG,
FMNL3, FMOD, FNDC3B, FNIP2, FOSL2, FOXK1, FOXL1, FOXL2NB, FOXO1, FOXO4, FRK, FRMD5, FRMD6, FSBP, FSTL1, FSTL3, FTO, FXYD5, FYB1, FYCO1, FZD4, FZD6, FZD9, GAA, GABARAP,
GABBR1, GABRA4, GABRB1, GALC, GALM, GASK1B, GATA3, GATM, GBP1, GBP2, GBP4, GCA, GCC2, GCH1, GCHFR, GDAP1, GDF15, GFPT2, GGCX, GGT7, GJA1, GJB2, GJB6, GKN1, GLB1,
GLCE, GLIPR1, GLIPR2, GLIS1, GLYAT, GMNN, GMPR, GNAI2, GNE, GNG2, GNG4, GNL1, GNPTAB, GNPTG, GNS, GOLGA8B, GOLGA8S, GOLGB1, GOLM1, GOLM2, GPATCH2L, GPC4, GPD2, GPR107, GPR108,
GPR137C, GPR155, GPR161, GPR176, GPRASP2, GPRC5A, GPRC5B, GRAMD1B, GRAMD1C, GRAMD4, GRB10, GRHL3, GRID1, GRIN2A, GRM7, GRN, GSN, GSTK1, GTPBP1, GUCY1A2, GUSB, H2AC19, H2AC6, H2BC12, H2BC21,
H2BC4, H2BC5, H3C7, H4C15, H6PD, HAS3, HBEGF, HBP1, HCAR1, HDAC5, HDAC9, HEATR5B, HELZ2, HERC1, HERC2, HERC5, HERPUD1, HES2, HEXA, HFE, HIBADH, HID1, HIP1, HIPK2, HIVEP1,
HIVEP2, HLA-A, HLA-B, HLA-C, HLA-DMB, HLA-E, HLA-F, HMBOX1, HMGCL, HMGN5, HNMT, HNRNPH2, HOOK3, HOXD12, HRK, HS3ST1, HSD17B11, HSF4, HSPG2, HTR3E, HTRA1, HYCC2, ICAM1, ICOSLG, IDS,
IER2, IER3, IFI27L2, IFI44, IFI6, IFIH1, IFIT1, IFIT2, IFIT3, IFNAR1, IFNGR1, IFNGR2, IFNL1, IFNL4, IFNLR1, IGF2, IGF2R, IGFBP4, IGFBP6, IGFBP7, IGSF3, IKBKE, IL17RB, IL17RC, IL17REL,
IL27RA, IL31RA, IL33R, IL34, IL4I1, IL4R, IL6R, IL6ST, INHBA, INKA2, INPP1, INTS6L, IP6K2, IQGAP1, IQSEC1, IQSEC2, IRAK2, IRF1, IRF2, IRF2BPL, IRF9, IRX3, ISG15, ISG20, IST1,
ITFG1, ITGA1, ITGA2, ITGA5, ITGA6, ITGAV, ITGB1, ITM2B, ITM2C, ITPKB, ITPR1, ITPRID2, ITPRIPL2, JAG1, JAK3, JARID2, JAZF1, JCAD, JDP2, JKAMP, JOSD1, JUN, JUND, KAT2B, KATNIP,
KAZALD1, KCNB1, KCND1, KCNH8, KCNIP3, KCNK15, KCNK3, KCNK6, KCNMB4, KCNN4, KCNS3, KCTD11, KCTD6, KCTD7, KDELR3, KDM6A, KDM6B, KHDC1, KIAA0319L, KIAA1217, KIAA1671, KIF16B, KIF3B, KIF5A, KIRREL2,
KLC1, KLF12, KLF13, KLF4, KLF6, KLF7, KLHL13, KLHL23, KLHL24, KLHL27, KLHL36, KLHL42, KMO, KMT2C, KPNA7, KRT7, KRTAP5-1, KSR1, L3MBTL3, LACC1, LACTB, LAMA4, LAMB1, LAMC2, LAMP2,
LAPTM4A, LCA5, LDAF1, LDLR, LGALS3, LGALS3BP, LGMN, LGR4, LHFPL2, LIF, LIFR, LILRB4, LIMA1, LINS1, LIPG, LIPH, LITAF, LLGL2, LMBRD1, LMO7, LOXL4, LPAR1, LPAR3, LPAR6, LRATD2,
LRIG1, LRP10, LRRC1, LRRC37A3, LRRCC1, LRRN3, LSR, LTBP1, LTBP3, LXN, LY75-CD302, MACROH2A2, MAG, MAGED1, MAGED2, MAGT1, MALL, MAML2, MAML3, MAMLD1, MAN1B1, MAN2B2, MANBA, MANSC1, MAP1B,
MAP3K1, MAP3K5, MAP4K3, MAP4K5, MAP7, MAPK7, MARCHF2, MARCHF6, MARCHF9, MARCKS, MARVELD1, MAST4, MAT2A, MATN2, MB, MBD5, MBOAT1, MCF2L2, MCFD2, MCIDAS, MCL1, MCOLN2, MCOLN3, MDH1, MEDAG,
MEF2A, MEIS3, MEOX1, MFSD1, MFSD6, MGAM, MGAT5, MGST2, MICAL1, MICOS10-NBL1, MIDEAS, MINDY2, MITF, MLH3, MMD, MMP1, MMP10, MMP24OS, MMP28, MMP7, MMP9, MMUT, MOAP1, MOB3C, MON1B,
MORC3, MORC4, MOSMO, MOSPD1, MREG, MRPS6, MSI1, MSX2, MTM1, MTMR1, MTMR14, MTMR3, MTSS1, MTURN, MTUS1, MUC13, MUC16, MVP, MX1, MXD1, MXD4, MXRA8, MYADM, MYCBP2, MYD88,
MYL6, MYO10, MYO1B, MYO1E, MYOT, NAB1, NABP1, NAGK, NAGLU, NAT8, NAV2, NAV3, NBDY, NBPF12, NBR1, NCAPG, NCOA2, NECAB1, NEDD4L, NEK10, NEK9, NEURL1B, NEURL3, NFAT5, NFATC1,
NFATC2, NFE2L3, NFKB1, NFKB2, NFKBIA, NFKBIE, NFYA, NINJ1, NIPAL2, NLGN2, NLRC5, NNT, NOCT, NPAS2, NPBWR1, NPC2, NPTX1, NQO1, NR0B2, NRG1, NRM, NRP1, NSMCE3, NT5E, NTN4,
NUAK2, NUB1, NUMB, NUPR1, OAS1, OAS2, OAS3, OASL, OBSL1, OCIAD2, OGT, OLFML2A, OPHN1, OPTN, ORAI3, OS9, OSBPL2, OSBPL7, OSMR, OSTM1, OTUB2, OXCT1, P4HA2, P4HA3, PABIR2,
PABIR3, PADI2, PADI3, PALM, PALM2AKAP2, PANX1, PAPLN, PAPOLG, PAPSS2, PAQR8, PARM1, PARP12, PARP14, PARP3, PARP8, PARP9, PAX9, PBX2, PBXIP1, PCDHAC2, PCDHGB2, PCED1A, PCMTD1, PCMTD2, PCNX2,
PCSK1N, PCSK6, PCYOX1, PDE3A, PDGFC, PDK2, PDK4, PDLIM5, PEAK1, PEDS1, PEG10, PFKL, PGAP1, PGM2L1, PGPEP1, PHOSPHO1, PI4K2B, PIGL, PIGU, PIK3AP1, PIK3IP1, PINK1, PIP4K2C, PISD, PIWIL2,
PJA1, PJA2, PKIA, PKIB, PKP1, PLA2G7, PLA2R1, PLAAT3, PLAAT4, PLAT, PLAU, PLAUR, PLCD1, PLCXD3, PLEK2, PLEKHA4, PLEKHA7, PLEKHB1, PLEKHG1, PLEKHG3, PLEKHG4, PLEKHG6, PLEKHH1, PLEKHH2, PLEKHM3,
PLEKHO2, PLIN2, PLIN4, PLP1, PLPP1, PLPP3, PLPP6, PLSCR3, PM20D1, PMAIP1, PML, PMP22, PNKD, PNPLA8, PNRC1, PODXL, POLI, POLR2M, PON2, PON3, POSTN, PPARA, PPFIBP1, PPL, PPM1M,
PPP1R15A, PPP1R18, PPP1R1B, PPP1R3C, PPP2R5B, PPP2R5C, PPP4R4, PPT2, PRAME, PRCP, PRDM1, PRKAB2, PRKACB, PRKCD, PRKCG, PRKD2, PRNP, PROS1, PRPF38B, PRRG4, PRSS22, PRSS23, PRSS3, PRSS58, PRXL2B,
PSD3, PSD4, PSEN1, PSMB8, PSME1, PSME2, PTGER4, PTGES, PTGIS, PTK6, PTP4A3, PTPN3, PTPN6, PTPRA, PTPRH, PTPRJ, PTPRK, PTPRU, PTX3, PXMP2, PYCARD, PYGL, QPCT, QPRT, R3HCC1L,
RAB17, RAB27A, RAB27B, RAB30, RAB3D, RAB42, RAB5A, RAB5B, RAB8B, RAB9B, RABGEF1, RAD54L2, RAET1L, RALGAPA2, RALGAPB, RALGPS2, RANBP2, RANBP6, RAP1GAP, RAP2C, RASD2, RASGRP3, RBFOX2, RBM5, RBMS1,
RBP4, RBPJ, RBSN, RCAN1, RDH11, RECQL, RELB, RET, RETREG3, RETSAT, RGCC, RGS4, RGS9BP, RHBDL3, RHOBTB2, RHOF, RHOQ, RHOV, RIGI, RIMS2, RIPK2, RIPOR1, RIPOR3, RNASEH2A, RNASEL,
RND1, RNF111, RNF141, RNF145, RNF181, RNF19A, RNF19B, RNF24, ROBO1, RRAD, RSAD2, RSPH3, RSRP1, RTF1, RTL8B, RTL8C, RTN2, RTP4, RTTN, S100A13, SALL4, SAMD4A, SAMD8, SAMD9, SAMD9L,
SAMHD1, SAV1, SBDS, SCARA3, SCD5, SCG2, SCN11A, SCRN2, SCUBE2, SCUBE3, SDC2, SDC3, SDC4, SDCBP, SDK1, SEC14L2, SEC23A, SEC24D, SECISBP2L, SECTM1, SEL1L, SEL1L3, SELE, SELENOW, SEMA3A,
SEMA4C, SEMA4F, SEPTIN11, SEPTIN6, SEPTIN8, SERHL2, SERINC1, SERINC2, SERINC3, SERINC5, SERPINA3, SERPINB1, SERPINB9, SETD5, SETX, SEZ6L2, SFMBT2, SFRP1, SFTPA2, SFXN3, SGCB, SGIP1, SGMS2, SH2B3, SH3BGRL,
SH3BGRL2, SH3BGRL3, SH3RF1, SH3TC1, SHC2, SHFL, SHH, SHISA2, SHISA5, SHISAL1, SHROOM3, SIAE, SIPA1L2, SIX2, SIX4, SKAP2, SLC12A6, SLC14A1, SLC20A1, SLC25A29, SLC25A37, SLC2A12, SLC30A4, SLC34A1, SLC35C1,
SLC35E4, SLC35F5, SLC35F6, SLC37A1, SLC37A3, SLC38A1, SLC38A2, SLC38A3, SLC38A7, SLC38A9, SLC39A10, SLC39A14, SLC39A9, SLC41A2, SLC4A11, SLC4A7, SLC52A3, SLC5A3, SLC66A3, SLC6A20, SLC6A4, SLC6A6, SLC71A2, SLC7A11, SLC7A8,
SLC8A1, SLC8B1, SLC9A7, SLCO3A1, SLCO5A1, SLFN13, SLFN5, SLITRK6, SLMAP, SLN, SMAD4, SMARCA1, SMIM10, SMIM14, SMIM3, SMPD1, SNAI2, SNAP23, SNAP91, SNCG, SNN, SNPH, SNRPN, SNX12, SNX21,
SNX27, SNX30, SNX9, SOCS1, SOCS2, SOCS4, SOCS5, SOCS6, SOD2, SORL1, SORT1, SOS1, SOS2, SOWAHB, SOX4, SP100, SP140L, SPAG9, SPARC, SPEGNB, SPG11, SPIN3, SPMIP4, SPOCD1, SPOCK1,
SPRED2, SPRY4, SPTB, SPTLC2, SQOR, SRC, SRGN, SRPX2, SS18L2, SSH1, SSTR2, ST3GAL1, ST3GAL5, ST6GALNAC2, STAMBP, STAP2, STARD10, STARD9, STAT2, STAT4, STAT6, STBD1, STC1, STEAP2, STING1,
STK32B, STK38L, STK4, STON1, STRA6, STRIP2, STX11, STX12, STXBP5, SUMF1, SUPT7L, SUSD5, SVIL, SYCE1L, SYNDIG1, SYNE2, SYNE3, SYNJ2BP, SYNM, SYNRG, SYS1, SYT1, SYT12, SYT17, SYT9,
SYTL5, TACC1, TANK, TAPBP, TAPBPL, TAX1BP1, TBC1D10A, TBC1D22B, TBC1D8, TBC1D8B, TBCK, TBPL1, TBX3, TCEAL1, TCEAL4, TCEAL6, TCEAL9, TCF19, TCF25, TCF7, TCL1A, TCP11L2, TDRD7, TEAD3, TECPR1,
TECPR2, TENM1, TEP1, TFAP2C, TFEC, TGFB1I1, TGFB3, TGFBI, TGFBR1, TGM2, TGOLN2, THAP10, THBS1, THBS3, THEMIS2, THNSL2, THRB, THSD4, TIA1, TIAM1, TIAM2, TIFA, TIMP1, TIMP2, TIMP3,
TINAGL1, TIPE3, TJP1, TJP2, TK2, TLN2, TLR1, TLR2, TLR4, TLR6, TM6SF2, TM9SF2, TM9SF4, TMC4, TMED10, TMED7, TMED8, TMEM131, TMEM150C, TMEM171, TMEM181, TMEM185A, TMEM229B, TMEM243, TMEM248,
TMEM255B, TMEM35B, TMEM59, TMEM59L, TMEM63B, TMEM65, TMEM87B, TMEM9B, TMOD1, TMOD2, TMPRSS2, TMSB15C, TMX1, TMX3, TNFAIP1, TNFAIP2, TNFAIP3, TNFAIP8, TNFRSF10B, TNFRSF19, TNFRSF1B, TNFRSF21, TNFRSF9, TNFSF10, TNFSF12,
TNFSF15, TNIK, TNIP1, TNRC6B, TOGARAM1, TOR1A, TOX2, TOX4, TP53BP1, TP53I3, TP53INP1, TP53INP2, TP73, TPBG, TPM4, TPPP3, TPST1, TRADD, TRAF1, TRAF3, TRAK1, TRAM2, TRANK1, TRAPPC10, TRHDE,
TRIB1, TRIB2, TRIM16, TRIM2, TRIM21, TRIM26, TRIM38, TRIM62, TRIM69, TRPA1, TRPC1, TRPM7, TSC1, TSC22D1, TSPAN1, TSPAN18, TSPAN3, TSPAN31, TSPAN5, TSPAN6, TSPYL2, TTBK2, TTC23, TTC28, TTC3,
TTC39B, TTC7A, TTC8, TTLL3, TTLL6, TTLL7, TTPAL, TTYH2, TUBA1A, TUBB2B, TUT7, TXNDC16, TXNIP, UBA6, UBA7, UBD, UBE2E1, UBE2H, UBE2L6, UBE2W, UBR1, UBR7, UBXN4, ULBP3, UNC13A,
UNC45B, USP18, USP27X, USP40, USPL1, VAMP8, VAT1, VEGFA, VMP1, VPS11, VPS13B, VPS13C, VPS13D, VPS39, VPS41, VPS4B, VSIR, VWA7, VWDE, WARS1, WASHC3, WASHC5, WDFY2, WDHD1, WDR44,
WDR45, WDR48, WDR91, WEE1, WIPF1, WIPI1, WIPI2, WLS, WNT10A, WSB1, WWTR1, XAF1, XIAP, YIPF3, YIPF4, YPEL2, YPEL5, ZBTB21, ZBTB33, ZBTB38, ZBTB46, ZC3HAV1, ZCCHC18, ZDHHC13, ZDHHC14,
ZDHHC23, ZER1, ZFAND5, ZFP36L1, ZFP90, ZFPM2, ZFYVE1, ZFYVE19, ZFYVE21, ZFYVE26, ZG16B, ZIM3, ZKSCAN1, ZNF117, ZNF121, ZNF14, ZNF214, ZNF217, ZNF266, ZNF267, ZNF275, ZNF345, ZNF385A, ZNF419, ZNF445,
ZNF462, ZNF548, ZNF558, ZNF570, ZNF572, ZNF621, ZNF641, ZNF697, ZNF711, ZNF714, ZNF75D, ZNF808, ZNF827, ZNF83, ZNF853, ZNF92, ZNFX1, ZSWIM3, ZSWIM4

Down-regulated or lower (1788):
SDF2L1, TEAD1, PDK3, NTPCR, MMS19, FBXO22, ID1, EEF2KMT, ALG1, SHTN1, VSTM1, TTC4, NLRP2B, YY1AP1, TATDN3, MSL3B, TGFB2, MTG1, ABLIM1, RABL6, OAZ1, YARS1, BEND3, LSG1, MAZ,
DIMT1, PEX19, TBCE, DRC8, GCLM, MPDU1, CDK4, SET, SCCPDH, POLR2J, INSIG1, FAM120A, SRSF2, DDX55, TSHZ3, IER5L, ZNF581, STAT5B, ABCB10, CNNM1, ABCE1, UBE2J2, ARV1, PHACTR4, NOL11

Gene list: GSE202434,GSE202438 13 V 1 TALAZOPARIB HUMAN
Study: GSE202434, GSE202438
